Organism: Homo sapiens
Source: Harmonizome dataset LINCS L1000 CMAP Signatures of Differentially Expressed Genes for Small Molecules
Set type: small molecule perturbation
Association: gene-small molecule associations by differential expression of gene following small molecule perturbation
Measurement: gene expression by L1000 assay

Increased expression (77):
1060P11.3, ABCG1, ALDH1A3, ANOS1, ANXA3, ARL4A, ASAP2, AURKA, BAG2, BMP7, CAV2, CHST2, CITED2, CLTB, COBL, COL18A1, COTL1, CPS1, CRISPLD2, DCLK1, DDX10, DKK1, EFEMP1, F3, FDX1,
FOS, FOSL1, HLA-DQA1, HSPB8, KDM4B, KIF14, KIF20A, KRT18, LMO4, LTF, MT1E, MT1F, MT1G, MT1H, MT1HL1, MT1X, MT2A, MYOF, NELL2, NTS, PAWR, PGC, PIEZO1, PLAC8, PLK1,
PODXL, POSTN, PPIG, PSRC1, QSOX1, RBP1, RDH11, RGS10, SCD5, SDC2, SEC62, SFTPB, SFTPC, SLC39A8, SLC4A4, SLC7A11, SLC7A5, SNAPC1, SORD, SORL1, STEAP3, TBC1D8, TIMP1, TPSAB1, TPSB2,
TRAC, USP7

Decreased expression (91):
CCNG2, CXCL10, COL6A1, ADGRE5, CXCL12, SELENOP, LOC100505650, SPINK1, ADM, TPM2, SLC5A3, HOXA5, FABP1, ATP1B1, TIMP3, MMD, RRM2, ARSL, UBE2A, DNAJB9, DPT, FGL2, DUSP5, CHEK2, VCAM1,
MSH6, KRT23, HMOX1, CALD1, TLE4, GUCY1A1, TOPBP1, HBB, TCN1, TRIB1, IL32, ZFP36L2, VPS72, HES1, TOMM70, FOXG1, TOP2A, G3BP1, FRZB, GAS1, FAR2, ZWINT, TMEM106C, MELK, SLC2A3,
DNAJB1, FN1, XIST, COL6A2, CDC42, DDC, RGS2, GPX2, SRC, CCNE2, EMP1, CDK1, VIM, HSPA1A, HLA-DPA1, PEG10, HSPA6, DMAC2L, HPGD, CD200, MCM6, DTL, MANSC1, DUSP6, CTSK,
AKR1C3, HILPDA, CD58, RAD51AP1, TUG1, UBE2C, CCN3, GBP1, AKR1B10, RPN1, TCF4, NUSAP1, NGRN, STAT1, LGALS3, RNMT

Gene set: BRD-K70511574_sunitinib_HT29_24_h_1.11_um
